Organism: Homo sapiens
Source: Harmonizome dataset Tahoe Therapeutics Tahoe 100M Perturbation Atlas
Set type: drug perturbation
Association: gene-drug perturbation associations by differential expression of gene following drug perturbation
Measurement: gene expression by RNA-seq

Increased expression (100):
CDH13, TRIO, HNRNPA2B1, NAV1, DST, CACNA2D3, COL5A1, PLAT, KCNQ5, ASPH, LDHA, PODXL, MAP1B, ABL2, GLIS3, CD44, MAP4K4, MBNL1, HDAC9, AHNAK, VCL, ZC3HAV1, MACF1, DCBLD2, HIVEP3,
EXT1, FSTL1, RIGI, HSP90AA1, PTPN14, PLOD2, DOCK5, PRSS23, CRIM1, TFPI, SLC39A11, EFNA5, POTEF, PBX3, CYTH3, TEAD1, NEK7, MT2A, ITGA3, PLXNA2, RASAL2, ZSWIM6, RUNX1, APP, CDK6,
INTS6, CTNNA1, PICALM, SMYD3, FNDC3B, AGAP1, RRM2, FN1, SP100, FLNA, SAMD9, NUCKS1, MPRIP, PRELID2, VEGFC, CD59, HSP90AB1, IGF2BP2, MED13L, ALCAM, RNF144A, STAT1, SH3KBP1, RNF213, SDCCAG8,
BRIP1, SMC4, WWTR1, PDLIM5, SMAD3, LHFPL2, MB21D2, LPP, ADAM19, IPO9, SEMA5A, LAMC1, DGKG, ITGA2, ERBIN, PALM2AKAP2, KIAA1549L, FMN2, ANKRD11, DCLK2, TRIP12, SH3RF1, ZFAND3, IMMP2L, ITPRID2

Decreased expression (100):
- IGFBP3 (insulin like growth factor binding protein 3)
- AKAP12 (A-kinase anchoring protein 12)
- TMSB10 (thymosin beta 10)
- GAPDH (glyceraldehyde-3-phosphate dehydrogenase)
- DLG1 (discs large MAGUK scaffold protein 1)
- FTH1 (ferritin heavy chain 1)
- VIM (vimentin)
- HSPA5 (heat shock protein family A (Hsp70) member 5)
- SPARC (secreted protein acidic and cysteine rich)
- FBN1 (fibrillin 1)
- PDIA3 (protein disulfide isomerase family A member 3)
- P4HB (prolyl 4-hydroxylase subunit beta)
- LOXL2 (lysyl oxidase like 2)
- P4HA1 (prolyl 4-hydroxylase subunit alpha 1)
- COL1A2 (collagen type I alpha 2 chain)
- ABCA1 (ATP binding cassette subfamily A member 1)
- NDRG1 (N-myc downstream regulated 1)
- GOLGA4 (golgin A4)
- CSTB (cystatin B)
- BHLHE40 (basic helix-loop-helix family member e40)
- MDM2 (MDM2 proto-oncogene)
- HSP90B1 (heat shock protein 90 beta family member 1)
- PTMA (prothymosin alpha)
- SERPINE1 (serpin family E member 1)
- KCNMA1 (potassium calcium-activated channel subfamily M alpha 1)
- SOD2 (superoxide dismutase 2)
- ZFP36L1 (ZFP36 like 1 zinc finger CCCH-type)
- CD99 (CD99 molecule (Xg blood group))
- VEGFA (vascular endothelial growth factor A)
- INSIG1 (insulin induced gene 1)
- EIF1 (eukaryotic translation initiation factor 1)
- LOX (lysyl oxidase)
- MMP12 (matrix metallopeptidase 12)
- SBF2 (SET binding factor 2)
- ELL2 (elongation factor for RNA polymerase II 2)
- CD109 (CD109 molecule)
- DPYSL2 (dihydropyrimidinase like 2)
- MRPS6 (mitochondrial ribosomal protein S6)
- PRKAG2 (protein kinase AMP-activated non-catalytic subunit gamma 2)
- P4HA2 (prolyl 4-hydroxylase subunit alpha 2)
- MYADM (myeloid associated differentiation marker)
- EPAS1 (endothelial PAS domain protein 1)
- ESYT2 (extended synaptotagmin 2)
- HSPB1 (heat shock protein family B (small) member 1)
- SH3BP5 (SH3 domain binding protein 5)
- POLR2A (RNA polymerase II subunit A)
- OPTN (optineurin)
- DPYSL3 (dihydropyrimidinase like 3)
- RNF168 (ring finger protein 168)
- SLC25A37 (solute carrier family 25 member 37)
- CLU (clusterin)
- PDIA6 (protein disulfide isomerase family A member 6)
- HLA-B (major histocompatibility complex, class I, B)
- TPM4 (tropomyosin 4)
- FTL (ferritin light chain)
- UGCG (UDP-glucose ceramide glucosyltransferase)
- MXI1 (MAX interactor 1, dimerization protein)
- FOSL1 (FOS like 1, AP-1 transcription factor subunit)
- ANKIB1 (ankyrin repeat and IBR domain containing 1)
- SLC6A6 (solute carrier family 6 member 6)
- GARS1 (glycyl-tRNA synthetase 1)
- ABCC4 (ATP binding cassette subfamily C member 4 (PEL blood group))
- SRRM2 (serine/arginine repetitive matrix 2)
- COL6A1 (collagen type VI alpha 1 chain)
- TNFRSF10B (TNF receptor superfamily member 10b)
- RPS27 (ribosomal protein S27)
- PKM (pyruvate kinase M1/2)
- CYLD (CYLD lysine 63 deubiquitinase)
- SCD (stearoyl-CoA desaturase)
- BSG (basigin (Ok blood group))
- MAP1LC3B (microtubule associated protein 1 light chain 3 beta)
- BNIP3L (BCL2 interacting protein 3 like)
- RAB1A (RAB1A, member RAS oncogene family)
- NGLY1 (N-glycanase 1)
- RPL34 (ribosomal protein L34)
- IFITM3 (interferon induced transmembrane protein 3)
- RPS6 (ribosomal protein S6)
- MNT (MAX network transcriptional repressor)
- INSIG2 (insulin induced gene 2)
- UBC (ubiquitin C)
- MMAB (metabolism of cobalamin associated B)
- LMAN1 (lectin, mannose binding 1)
- KLHL24 (kelch like family member 24)
- GULP1 (GULP PTB domain containing engulfment adaptor 1)
- IL1RAP (interleukin 1 receptor accessory protein)
- SLC5A3 (solute carrier family 5 member 3)
- ZEB2 (zinc finger E-box binding homeobox 2)
- C1D (C1D nuclear receptor corepressor)
- SCAF11 (SR-related CTD associated factor 11)
- PPDPF (pancreatic progenitor cell differentiation and proliferation factor)
- ARRDC3 (arrestin domain containing 3)
- RNMT (RNA guanine-7 methyltransferase)
- RPS19 (ribosomal protein S19)
- ASTN2 (astrotactin 2)
- MEF2D (myocyte enhancer factor 2D)
- GDF15 (growth differentiation factor 15)
- NT5C2 (5'-nucleotidase, cytosolic II)
- ZBTB20 (zinc finger and BTB domain containing 20)
- NR3C1 (nuclear receptor subfamily 3 group C member 1)
- WSB1 (WD repeat and SOCS box containing 1)

Set: Norepinephrine (hydrochloride)_A-172
Norepinephrine (hydrochloride) perturbation in A-172 cell line (Tahoe Therapeutics)
